Organism: Homo sapiens
Source: Enrichr library LINCS L1000 Chem Pert
Set type: genes differentially expressed after treatment with a drug or compound
Resource: https://clue.io/

Up-regulated or higher (41):
CAPN10, LAMB4, ZNF512B, ANGPT2, IFNW1, OPRM1, ATP6V0A1, APOC4, TGFB2, ASGR2, ITGB3, MAPKBP1, ASAP3, ID4, BCL6, ADAM17, IER3IP1, LHFPL6, BRD4, MAPRE3, NEU2, RADX, TAFAZZIN, RREB1, TSSK2,
NR3C1, TMF1, MTMR1, LARP1, COPZ1, IL22RA1, AGER, ASAP2, KDM4A, APOA1, DTX2, WWC2, AURKA, NPR2, KCNQ2, APOBEC3A

Down-regulated or lower (124):
NOTCH1 ADAM11 GRIK1 ATP2C1 STAT5B HLA-E IARS2 ESRRA SFN ABCF1 DNAJA3 APLP2 HAND2 ICAM1 SORBS3 TRMT13 USP14 OPLAH GJB1 NOSIP AP3S2 CEP112 HROB CHIC2 ATXN7L1
EED FBXO9 ANGPTL2 ICAM3 GOSR1 FLNB EDNRB ABCG1 DNAH6 ENTREP3 AKAP13 PHGDH ABCD2 HOXD10 PSMD2 TASOR2 ARL1 BMAL2 CASP3 FTCD CREBBP TMCO1 ISOC1 SPAG7 HSPH1
ALDOC GUCA1A CREBL2 ELF5 CYLD CYP7B1 CD4 IPO13 TP53BP1 FMNL1 NREP DCLK2 AQP3 STAT3 CCND3 CD3G B4GALT1 BSPRY HIF1AN RPL18 BTG3 APOO EGFR HEBP1 FUS
FCER1G GALNT2 DNALI1 AOAH ITCH FOXC2 FUBP1 DAP FKBP4 BCL6 ANXA5 CTSD RXYLT1 ANXA11 HLA-C CCNT2 ANKRD36BP2 DHX34 CPD NOP16 HTATSF1 KLHL21 COPS7A CNIH1 FUBP3
RPN1 PFKL ABLIM1 MELK CYP27B1 NNT FKSG49 NUSAP1 ASGR1 ADH5 ATP2A3 AGRP CEP131 CD6 ARIH2 AMDHD2 RHOV CD7 ARG2 TMEM97 GNPDA1 GNAS CCT6B GPX7

Gene list: CPC014 MCF7 6H-BRD-K19220233-10.0
